# BRD-A25736793_everolimus_A375_24_h_3.33_um

Organism: Homo sapiens
Source: Harmonizome dataset LINCS L1000 CMAP Signatures of Differentially Expressed Genes for Small Molecules
Set type: small molecule perturbation
Association: gene-small molecule associations by differential expression of gene following small molecule perturbation
Measurement: gene expression by L1000 assay

Increased expression (72):
1060P11.3, ACTA2, AGA, ALDOA, ARMCX2, CDKN1B, CDKN2C, CHI3L1, CLIC3, COL5A2, CRABP2, CSRP1, CXCL14, DNASE1L1, DYNLT3, ECM1, EFEMP2, EIF5A, ETV1, ETV5, EVI2A, FN1, FXYD3, GALNT6, GPRC5A,
GPX3, HMGA2, HTATIP2, IFI6, IFITM1, IFITM2, IFITM3, INHBA, LGALS1, MAGED1, MARCKSL1, ME1, ME2, MRPS33, MSRB2, NEB, NPDC1, NPR3, NPTX2, NQO1, PHLDA1, PIGP, PLIN2, POLD4, PTPRC,
PTPRO, RHOBTB3, RNF128, RTN2, SATB2, SCCPDH, SERPINI1, SEZ6L2, SLC25A36, SLC67A1, SPRR1B, SRSF6, SSR3, TF, TIMP1, TNNT1, TPM1, TPM2, TPP1, TST, UCP2, VCAN

Decreased expression (35):
ABCG2 ALDH1A1 ALDOC AMIGO2 AP2B1 ASNS ATF3 BAD BCHE BNIP3 CHAC1 CLU EPHA3 GRWD1 HSPA1A MLF1 MUC4 NAT1 ODC1 PEA15 PSAT1 PTGDS RASSF2 RGS2 RHOB
RPS5 RPS6KA1 SLC7A11 STMN2 TARS1 TGM2 TMEM47 TRIB3 TUBB2A VLDLR
